Gene list: CPC018 NPC 24H-nan-190 hydrobromide-10.0
Species: Homo sapiens
Database: Enrichr library LINCS L1000 Chem Pert
Set type: genes differentially expressed after treatment with a drug or compound
Resource: https://clue.io/

Up-regulated or higher (124):
AAGAB, ABHD2, ABHD4, ADRA2A, AMBN, ANKRD12, AP3D1, APOOL, ARPC2, ARPC4, ASMT, ATG3, BAIAP2, BEND5, BMAL1, BRAP, BTF3, BTN3A3, C6orf62, CAB39, CACNB1, CAMK2A, CAND2, CANT1, CASKIN2,
CASP10, CCR3, CD33, CD40, CD47, CD81, CDK10, CEP57, CGGBP1, CGREF1, CH25H, CHRNA3, CLCNKB, CLN3, CLPP, COPE, CREB3L1, CREBBP, CREBZF, CRTC3, CTDP1, CTDSP1, CXCL13, DBH, DCT,
DCTD, DCUN1D4, DHX29, DNAJA2, ECEL1, EDA2R, ELOC, EP300, EPHA7, ERAP1, ERBIN, EVL, FAM234B, FN1, FUT9, G6PC2, GAPDH, GORASP2, HFE, HLF, HLTF, HSPH1, HYOU1, IFNA2, ISL1,
ITGA2, KCND3, KCNF1, LITAF, LOC100170939, MCOLN1, MELK, METTL4, MRM1, MTF2, NFX1, NIT1, NOC2L, NPEPL1, NRSN2, NRTN, NTRK2, PAN2, PDE4DIP, PIK3CA, PPAN, PPP1R7, PRDX3, PROS1, RASGRF1,
REEP4, RPAP1, RRP12, RXYLT1, S100A13, SMAD3, SPAG4, STUB1, SYK, TSKU, UBTD1, VAT1, VIPAS39, WIPF2, WNT6, WNT7A, WSB2, ZNF274, ZNF783, ZNF787, ZNF79, ZNHIT2, ZNHIT3, ZNHIT6

Down-regulated or lower (65):
- ABI2 (abl interactor 2)
- ACSF2 (acyl-CoA synthetase family member 2)
- AHSP (alpha hemoglobin stabilizing protein)
- AMIGO2 (adhesion molecule with Ig like domain 2)
- ANGEL2 (angel homolog 2)
- ANKRA2 (ankyrin repeat family A member 2)
- APLNR (apelin receptor)
- AQP1 (aquaporin 1 (Colton blood group))
- ARID4B (AT-rich interaction domain 4B)
- ASCL1 (achaete-scute family bHLH transcription factor 1)
- ATP2B2 (ATPase plasma membrane Ca2+ transporting 2)
- ATXN1 (ataxin 1)
- BBLN (bublin coiled coil protein)
- BDH2 (3-hydroxybutyrate dehydrogenase 2)
- CALY (calcyon neuron specific vesicular protein)
- CD27 (CD27 molecule)
- CDKL3 (cyclin dependent kinase like 3)
- CDKN1A (cyclin dependent kinase inhibitor 1A)
- CFLAR (CASP8 and FADD like apoptosis regulator)
- COX16 (cytochrome c oxidase assembly factor COX16)
- COX7A2 (cytochrome c oxidase subunit 7A2)
- CSNK2A2 (casein kinase 2 alpha 2)
- CYLD (CYLD lysine 63 deubiquitinase)
- CYP1A1 (cytochrome P450 family 1 subfamily A member 1)
- DBP (D-box binding PAR bZIP transcription factor)
- DEFB1 (defensin beta 1)
- DKFZP434A062 (uncharacterized LOC26102)
- DTNA (dystrobrevin alpha)
- DTNB (dystrobrevin beta)
- ECPAS (Ecm29 proteasome adaptor and scaffold)
- ESRRA (estrogen related receptor alpha)
- EVA1B (eva-1 homolog B)
- FRMPD4 (FERM and PDZ domain containing 4)
- GATA2 (GATA binding protein 2)
- GMNN (geminin DNA replication inhibitor)
- HAVCR1 (hepatitis A virus cellular receptor 1)
- ID4 (inhibitor of DNA binding 4)
- IL20RA (interleukin 20 receptor subunit alpha)
- IL6ST (interleukin 6 cytokine family signal transducer)
- INO80B (INO80 complex subunit B)
- IPO7 (importin 7)
- JAG2 (jagged canonical Notch ligand 2)
- KCND2 (potassium voltage-gated channel subfamily D member 2)
- KCND3 (potassium voltage-gated channel subfamily D member 3)
- KLF2 (KLF transcription factor 2)
- LONRF3 (LON peptidase N-terminal domain and ring finger 3)
- MAPKAPK5 (MAPK activated protein kinase 5)
- MLEC (malectin)
- MPZL1 (myelin protein zero like 1)
- MVB12B (multivesicular body subunit 12B)
- NALF2 (NALCN channel auxiliary factor 2)
- NPAS2 (neuronal PAS domain protein 2)
- NPHS1 (NPHS1 adhesion molecule, nephrin)
- NUP93 (nucleoporin 93)
- OSBPL7 (oxysterol binding protein like 7)
- PLSCR1 (phospholipid scramblase 1)
- POLB (DNA polymerase beta)
- PPWD1 (peptidylprolyl isomerase domain and WD repeat containing 1)
- QKI (QKI, KH domain containing RNA binding)
- RELB (RELB proto-oncogene, NF-kB subunit)
- SLC27A3 (solute carrier family 27 member 3)
- STAMBP (STAM binding protein)
- TF (transferrin)
- TIMM17A (translocase of inner mitochondrial membrane 17A)
- VAMP1 (vesicle associated membrane protein 1)
